Gene list: GSE158834 0 V 9 PALMITIC ACID HUMAN (part 2 of 2)
Species: Homo sapiens
Database: Enrichr library RummaGEO DrugPerturbations 2025
Study: GSE158834
Set type: genes differentially expressed after treatment with a drug or compound
Resource: https://rummageo.com/

Down-regulated or lower, continued:
ACIN1, SYNJ2BP, PITPNM2, THEM6, PRR14L, LRRC3, ENGASE, WWC1, ARPC3, ATP6V1B2, SLC25A10, AMOT, RFX5, PEX26, SOD1, MGMT, HDAC1, ZMYM3, HOXA13, RSPO3, DCTN5, NUAK1, GSTK1, ITPR2, RBM14-RBM4,
ALKBH5, GCN1, MSX2, COQ3, FZR1, MED28, PIP4K2C, APOBEC3C, SRP14, CAMK4, CDK18, SPTLC2, SMAD3, PLCE1, FLT4, ANP32A, NRCAM, TTC38, WLS, HOXA6, FGFR2, TBX3, BTBD3, TMEM123, PAPOLA,
MSI2, LLPH, COPS3, LZTR1, COL14A1, HSBP1, NABP2, NTN1, ZBED1, FADS2, FOXA1, PPM1H, NME4, TSPAN12, XRCC5, PLAT, HOXD10, SKIDA1, EML1, CPVL, PFKP, ATP6V0E2, HMGXB4, SYDE1, ARHGEF26,
TRUB2, LANCL1, SNCAIP, UBAP2L, CHMP7, THRA, KHSRP, LGALS3BP, NDUFB1, VCL, SACK1H, ACOT2, PSMB5, SIX4, PBX1, PRKDC, POLDIP3, CCDC134, RAB31, HIRA, PITPNA, SBNO2, HNRNPUL1, SCARF2, SLC25A37,
PEX19, VPS33A, RPL22, MLF2, ABR, ZNF354C, TMEM132A, NCOR1, ISL1, LARS2, SLIT2, GALNT18, CYB5A, SDC3, GPC4, PFKFB2, ALDH4A1, MAVS, PCED1A, CALD1, PLIN3, VAV3, PHF6, PIK3C2B, CENPV,
SLC2A4RG, CAMKK1, ADAR, PMS2, LAMA4, PKIA, SACK1B, STING1, HIBCH, SPG21, EPN2, PARVB, TMEM183A, PAX9, KCNJ8, EGLN1, CD99, SFRP1, LAMC1, ESYT1, BCR, SEM1, WDHD1, NDUFA10, SAMD11,
PDAP1, DDR1, NUP155, ID3, SLC6A15, FGF13, FXYD6-FXYD2, SDK2, BCL7A, SLC18B1, TXNDC17, DIP2B, GDF11, CBX6, ITGB5, SLC40A1, CIPC, CAPN1, NID2, ABHD2, ARMC6, NUCKS1, COMMD4, CABIN1, VDAC1,
MAP2K6, FREM2, AIF1L, MAB21L3, PTCD3, ALDH6A1, FOLH1, DAPK1, PODXL, FMNL1, TNRC18, TMT1A, ZBTB8B, BTBD6, PRPF8, MARCKSL1, ZDHHC12, POU4F1, PPP2R1B, FAABTP, TENM3, PIK3CB, DVL2, FECH, GPC3,
ICMT, ELP5, CDC42BPB, TKFC, TBL1XR1, FBLN1, EMC1, SREBF1, GNAS, HDGF, HOXA10, SMC1A, PROS1, SPHK1, TTYH3, RHOT2, HNRNPR, HNRNPA1, NT5DC2, PHACTR2, VAMP1, BCOR, ESRRG, TMEM181, ZFYVE26,
TM7SF2, ZNF395, L3MBTL2, NPNT, LOC112694756, CSK, SYNGR1, EGFR, GPX1, BMP6, ZBTB12, EXD2, PHF23, RBM25, SMARCD1, COL23A1, TTF2, SULT4A1, AP2M1, RBPJ, EIF3I, IRS4, PRMT7, AKT2, BRI3BP,
MCTP1, MYO18A, PBX2, DCTN6, RAI14, RRP7A, RUNX1T1, CS, SLC35G1, SKIL, GPM6B, HACD3, PPP1R3B, RBBP7, PACS2, NFS1, INF2, MAPK1, FDPS, B4GAT1, ATP13A2, CCDC85C, TRIM25, MPDU1, LMNB1,
SP8, TKT, AK4, BBS2, KDM2B, CHST11, TMCO6, ATP5F1B, LPCAT3, COL6A2, NFE2L3, DCAF6, COL25A1, USP19, SLC35F1, TTLL12, MECOM, RBMS1, PTGR3, RFLNB, LGR4, RNPC3, NUTF2, ITPK1, IGF2BP1,
PACS1, ACTG1, UQCRC2, SAMD5, TOMM5, TLE2, MTUS1, FZD9, SLC25A1, TMEM256, ECI2, UXT, ELOVL6, WNK2, MGAT5, MYO10, ARF3, SNRPF, OXA1L, EPB41L3, CELSR2, NDUFS2, AKT1, NUP210, IVD,
NIPAL3, BMP4, HOXB6, ARHGEF28, AGRN, DDX54, TMEM237, OBSCN, ACD, CDON, GPC6, GATD3, KCNQ2, ATXN10, FZD1, PEBP1, FUT8, NFATC4, KIAA1143, PHLDB1, POTEF, BAMBI, STK39, TRIM14, POMGNT1,
C14orf132, PRDX3, ATP2C1, NEBL, SLC39A10, ROBO1, PFAS, DHRS3, LEPROT, SLC6A4, BTBD7, CUX2, RGS17, TTC9, NPM3, IPO4, NPTX1, KAT6B, CAPZB, DZIP1, GCNT1, GLMP, PFN2, DOCK5, ATP5IF1,
METTL13, CNN3, PPM1L, ADAM22, PDK3, HOXD9, ENTPD5, RHOA, GCSH, HNRNPA2B1, SLC44A2, ARTN, PSMD5, LIX1L, FLII, BEX3, ABCC4, BCLAF1, NOP9, DYRK2, SYT6, GRAMD1B, NYNRIN, CAMKK2, DTD1,
KIF20B, CTNNB1, MCM7, MLLT3, IARS2, HDAC10, GLDC, HMGN3, PSPC1, SNX6, SLC20A2, PALS1, ZNF286A, PRPF38A, DMD, FLNB, LHX4, TPPP, SNX7, SH3BGRL, DHX33, TTC5, SORBS2, SLC16A14, WBP11,
ENSA, TARBP1, BCL9, NCOA3, B4GALNT3, NIPSNAP1, SPRYD4, EIF2B1, RBFOX2, ARHGEF25, FSTL1, PLOD2, MAP3K6, CLUH, PTCH1, STK25, RNF150, DHRS11, HOXC10, PAPLN, DPP3, CAMK1D, SNRNP200, PLPP3, ATPAF1,
GALP, JKAMP, DISC1, CDK16, SNUPN, AS3MT, MGST1, GSTP1, SMUG1, EFNB3, UNC5C, KREMEN1, HEATR5A, LLGL1, OXCT1, MYO5A, RTL10, SNN, APEH, ARHGAP29, PIR, JAG1, P3H4, BCL2, RAB15,
CHD3, PKNOX2, POLE, TUBB, GRN, USP46, RHOBTB2, TUFM, SERTAD4, BCKDK, TNS3, POP5, TGOLN2, POU3F3, GNPTAB, DNASE1L1, BPHL, YBX1, GAA, TPI1, ADAMTS5, APEX2, KIRREL1, PRKCSH, XPR1,
MCM3, HSPD1, SGSM2, TSLIG3A, FGD4, MRPL12, BACC1, FNDC10, PTGFRN, SORD, SKAP2, PLXND1, GPX3, KANK2, ABAT, LDHA, ACTN1, RHOC, COCH, PRR13, SLC26A2, PRPSAP2, ADAM12, SNX27, GYS1,
ARHGDIA, PPP5C, SNRPC, HECTD1, CPSF2, MFAP2, STC1, GALNT2, SESN3, MAPK4, PSMB2, CNOT6, MTA1, CAP1, CLN8, NDC1, SIPA1L1, SPON1, ADGRA2, ITGA8, CGN, SYBU, MRPL30, ENPP1, PHACTR1,
STON2, BMP1, OTUB2, FZD4, SSBP4, BASP1, ATP5MC2, TSC22D3, MARVELD1, ECHS1, SOAT1, PPP2R1A, ANO6, TLE5, PRUNE1, PAPSS2, PELI2, IGSF9, MAST3, ZC3H7B, PA2G4, SLC25A11, EIF4EBP2, AFAP1, DAG1,
PIGM, PEX5, CLMN, TUBA1B, MBOAT7, SEPTIN11, FDFT1, DENND11, INTS1, PLEKHA2, NDNF, NTN4, HNRNPD, MEIOC, MTCH2, DNM1L, PLXNA2, PIGO, ERAP2, FAR2, LAMA1, TIMELESS, PRAG1, QDPR, CNTNAP2,
APP, ADAM15, QARS1, SUMO2, CNPY2, TCAF1, B4GALT2, ST3GAL1, MFHAS1, SRSF7, DGCR2, SMARCD2, SUOX, MMP15, S1PR1, PITRM1, PTPRG, CCDC8, AGL, WASHC5, GLG1, COBL, NID1, PFKM, LMTK1,
WNT16, SRGAP1, MRPS27, PTPRS, GHR, DLST, AFF3, SEPTIN2, KCNH8, MYD88, LARP1, PATZ1, CARS2, NRXN3, F2R, NNT, ERH, EFR3B, LDHD, CLCN5, MBNL3, HOXB3, PAQR8, ERBB2, SFT2D2,
TUBB4A, PLBD2, XPO7, TMEM120B, CCDC68, DHFR, ZBTB16, CSPG5, CHD4, SCARA3, UNC5D, KCTD17, BMP7, SOX12, WRAP53, LGALS3, SLC44A1, CELSR1, RPL7L1, ADH5, PGAP1, RECQL5, IL17RD, AHCY, EHMT2,
SLC6A8, THOC2, FOXC1, WNT5A, MFAP3L, TGFBR3, TRIB2, DOCK1, EFTUD2, TXNDC16, ADAMTS15, CRYZ, PPT2, FABP5, PCBD1, UROD, MED14, APLP2, NCAPD3, COLGALT1, MAOA, GPAM, ABCA2, ARL2, PREX2,
CALM1, SCARB1, CNTN1, CCDC106, PRPF31, MYB, LTBP3, BSG, NTPCR, LHPP, SH2D2A, ELAVL2, MRPS35, NDUFA12, ATP5MJ, CSTF2T, USP5, HNRNPDL, BCAM, P3H3, EPB41L2, EPHX2, GLS2, BRWD3, EPS8,
PCNX4, FOXRED2, IGFBP2, SPAG7, WDR6, CDK4, KAT2A, HOXC9, ERGIC1, AP1B1, GATD1, TUB, IL13RA1, FKBP9, RBBP4, URM1, PSD3, UBE2G1, MAPK12, ERLIN2, SNRNP25, EIF3L, TSPAN14, TTC19, MRPL20,
NUP188, ATP5F1E, NEURL4, DIXDC1, FKBP4, CYB5R3, NACC1, DCAF11, ATP2B4, FN1, AARS2, PIAS3, TMEM131L, CA12, ANOS1, ADGRG6, DBN1, JPT2, MCM6, SHMT1, DRG2, KCND2, DOCK4, TMCC3, LSM14B,
LAMA5, NBEAL2, TMEM14B, SKIC3, EPHA7, H2AZ2, EFEMP1, MGAT4B, TDP1, HPS1, HOMEZ, FAT4, PHB2, GFRA1, SULF2, PFKL, GLYR1, NUDT3, LRFN4, SCO1, B4GALT5, FRMPD4, ASAH1, EPHA4, BLTP2,
NEK6, AGPAT3, PLCG2, GPRIN3, AREG, SHKBP1, XXYLT1, MOV10, PAPSS1, EIF4E2, NRDE2, RORA, TOX3, NEFL, BMP3, OSBPL3, G6PC3, MTURN, NDRG2, UHRF1, MDGA1, MAF, ILF3, ASIC1, CTTN,
TM7SF3, MCC, TENM4, SLC5A3, AKAP12, ASTN1, JRK, TIMM50, CKMT1A, IPO8, ATP5MF, FHIP2B, TPM3, KIF13A, CLSTN3, BTF3L4, COL4A4, PLD5, ALDH2, SHROOM3, USP18, LPCAT1, ID2, PIP4K2B, SLC29A2,
TSR1, CFH, IFI16, ST6GALNAC3, SLCO3A1, MSN, HNRNPL, NOTCH2NLC, CAPNS1, RTF1, FSCN1, L2HGDH, CBX2, CYB5D1, PRKAR2B, HOXA4, COQ8A, MED16, DDR2, NIBAN2, RNF167, POLR2G, AGPAT5, ASB13, NELL2,
MLLT6, POLR3B, GTF2I, SCD5, RTN1, PDHA1, MMP12, PCDHGC3, ERO1A, NREP, ACLY, ZNF8, ZNF692, GALNT14, TOMM20, DDTL, ITGB1, LGMN, GNG4, ADAMTS3, SART3, ZNF608, ABCA3, BTN3A1, ZBTB1,
SLC25A23, HOXC13, PPM1F, MEF2C, METAP1D, HOXA9, ASPNAT, CBX1, LAMB1, SOX5, LRIG3, NR2F1, EXTL3, KTN1, MTARC1, ARRB2, NSF, MXRA7, ACVR1B, LMBR1, ABHD14B, AKAP5, RABEP1, NOG, TRIP6,
RETREG1, EPPK1, DHCR24, TSHZ2, FUS, SCD, LYPD6, OPHN1, GREB1L, TBK1, MYO1E, FOXN3, MOXD1, SDHA, RASSF3, COX16, SIN3A, DHX9, MAPKAPK3, SPTBN2, SENP3, HOXA1, ZNF521, SLC47A1, TFDP1,
NCBP3, UNKL, KCTD3, IGFBPL1, GLB1L2, CBX3, STEAP2, QPRT, FGD6, NETO2, PFN1, CD59, ANKRD52, DNAJC8, LETM1, CCDC3, DARS2, TMEM161A, PFDN5, RHOBTB3, SLC7A2, ACOD1, PKM, POLR3H, CLSPN,
PCDHGA11, MYO6, SLC16A7, APH1B, RANBP1, S100A10, PNN, SPC24, ZNF512, ESPL1, SLC12A9, MEGF8, SUCLG2, FAM120B, AKAP1, XYLT1, PRKCH, DDX17, ADCY1, PTMS, ARID5B, COL5A1, GLB1, DNAAF5, EARS2,
NOTCH2, TMEM106C, YWHAE, EME2, FOXO1, UBTF, PRDX1, FURIN, CORIN, FRMD6, MAPK3, ERMP1, SYNDIG1, RBM19, BACE2, KCTD9, SEMA6A, TEX15, MMAB, PIK3R2, DDAH1, SUSD5, RNF43, GOLIM4, CKB,
FGFR3, HMGN2, PLCXD1, SIX1, HIP1, FBXL7, OBSL1, CCND1, LARGE1, BPNT2, CPNE2, CD276, SLC16A13, COPG2, SFTPA2, RABL3, KCNMB4, PLS3, GLI2, BAZ1A, TCF20, METTL16, HOXC11, GLOD4, DDB1,
LIMK1, BNIP3L, HADHB, COL2A1, COL6A1, OTULINL, LRRTM4, CDK2AP1, SELENOW, APOBEC3F, COX6B1, SSBP1, CDK6, SSBP3, YWHAB, TRIM28, RAPGEF5, TMTC1, ERI1, COL4A2, SYCP2, CLTCL1, NONO, NEIL2, TRIM65,
RNF157, ALX4, APOO, TXN2, CHODL, JAG2, FKBP3, ADIPOR2, RPH3AL, AMDHD2, ST13, TUSC3, NUDT16, PPIA, DDX46, SDC2, VANGL1, BLOC1S1, PLCB2, AIFM1, ADGRG2, PTGER2, VCAN, ESD, YARS2,
TRMT2A, TTYH2, GALNT15, MPRIP, TRIOBP, CDH15, UBE2N, SMOC1, PCDH20, CTC1, MTHFD1, B3GLCT, SLC41A1, CTDSPL, SRSF6, TIMP2, ISYNA1, C1orf115, EIF2AK1, NDUFA2, NEDD8, PCGF2, HOXC4, CLPB, PSMA6,
ZNF536, UBL4A, PTGES2, C12orf76, CYFIP1, SCIN, PYGL, PRKCA, SRSF5, UBE4B, NCDN, CHID1, ABCD3, SULT1A1, TMSB4X, EIF2S3, APRT, FLNA, CHST3, NOC2L, KIAA0930, STX2, ZNF532, RAB5B, ARHGEF10,
FLT1, EPAS1, TRIM58, ADGRL2, NR3C2, LAMTOR4, TPM1, EGFLAM, HS2ST1, PCYT2, PELP1, MEX3A, MICU1, SRSF2, CCDC25, NAA38, HOXB13, CBX5, SMARCA4, REEP2, DDX47, EVL, ENPP2, VASH1, RAB3B,
UBE2V1, EIF4B, RPL7A, SMYD4, CHEK2, SLC1A1, ST3GAL6, NIN, RGMA, LTA4H, CALM3, PNPLA6, GPR176, CHD1L, MAP3K5, CRACD, DMTN, MAML2, THRB, C2CD5, APEX1, ZHX3, POFUT1, SHPK, ATP9A,
GRM8, GATA4, TRAPPC2L, TBKBP1, FAM81A, ANAPC5, RARB, NRM, DDX24, NUDT4, ITPR1, NOL12, EI24, KIF26B, CAND1, MED11, KHK, PPP6R2, LRRC20, ELAC2, FANCD2, RBMS2, EEF2K, NHSL3, TCF7L1,
KLHL22, CAND2, ATL3, VDAC3, EFCAB14, TRAPPC1, GAPDH, SS18L1, RAB11A, HIBADH, BMF, KDM1A, SOCS2, MN1, TNFRSF11A, WSB2, HOXD11, PYDC1, CERK, STAT2, DAAM2, FMN2, HOXB5, TRERF1, PRDX5,
PIGS, MYOM2, ZBTB4, PDE4B, HMGA2, PHKA2, MRPL19, PADI2, HAUS5, PPP2R2A, MLLT11, PAPPA, POLR1G, TMOD2, HTATSF1, ADSS2, RPS6KA5, METAP2, SLC37A4, HNRNPA3, GATC, NEFM, GRAMD4, BOC, SKI,
BAHCC1, COPS7A, PTMA, ENTPD4, MRPL42, CHD8, NUP205, ACADSB, SERBP1, WDR81, RTL6, TLE3, MAPK11, GPM6A, ENPEP, SORL1, ALDH1A2, CXXC4, LOX, ATP5MC1, PTK7, BMAL2, IPO9, SPATS2, ZNF512B,
NXN, TOMM6, FAM171A1, ARHGAP19, ANAPC15, EIF5AL1, PDE3B, ATP1A4, RAN, KIF26A, RBL2, EIF4G1, WSCD1, LRP5, CAV1, AP2B1, MCM5, CDH19, FANCI, SPTB, TRIP13, MAN2B1, TMED8, NLN, JCAD,
HOXC6, GPD1L, FLOT2, MAGED1, USP13, FGFBP1, OAF, ZNF704, TMC6, COL26A1, SLC25A3, ADAM23, FARP1, XPO1, ADD3, RBM23, HNRNPC, TELO2, CADM1, PTPN14, ZDHHC22, CYBA, SLTM, SF3A1, PPT1,
DNAJC14, EMILIN3, SF3B3, NENF, EPB41, UBE2L3, PSMB4, LNPEP, ECE1, CABLES1, FAM20B, ADAM10, CTSC, MPP2, EPB41L1, LIMCH1, XRCC6, DLAT, RABGGTA, ITGA4, GNPDA1, PSME1, ST6GAL1, ATP8A1, ALDH1B1,
CNNM1, GEMIN4, PARP1, PCCB, HSPE1, IPO5, ZNF385A, SSTR1, SEMA3D, SETDB1, PON2, PPP1R14C, SH3PXD2B, VTI1B, CTDSP1, SELENBP1, IGFBP5, USP9X, PDHB, PCSK6, PLXNC1, CRIM1, MYL6B, GUCD1, TMEM132E,
MANEAL, HSBP1L1, PMPCA, RAI2, SV2A, AREL1, SEMA3A, TMTC2, ADGRL1, RFX6, ZBTB18, STEAP3, IGFLR1, SLC13A4, COX15, SLC5A6, PCDH7, GTF3C1, PIMREG, HOXA5, POLR1A, KIF13B, LGR5, OGDH, PCOLCE2,
VANGL2, SNRPD3, S100A9, NXPH4, MEIS2, LRP6, DERA, SUPT16H, CD109, EXOC2, FAM168A, RABL6, PALD1, GSTO1, TFCP2, FMNL3, TNFAIP8, CDKN2C, ALDH5A1, INTS9, LY6E, GXYLT1, FTSJ3, STXBP6, PCYOX1L,
COL4A5, UNG, RASL10B, AKT3, ABLIM1, CTSB, CNTN4, PSMC1, ALDH3A2, PABIR2, UFC1, PPP1R12C, SLC12A7, PLD6, BTN3A2, DPYSL3, B9D1, PRXL2A, VASH2, VMA12, NCAPD2, DPYSL5, SRRD, RUVBL1, NIPSNAP3A,
ACSL3, EIF5B, AMPD3, STK31, HOXB8, TSPO, IQGAP2, UBR7, SLC35B4, CERCAM, HOXB4, ZNF367, POU3F2, FRMD8, DROSHA, FBN2, DLC1, IGDCC3, HOXA3, LRATD2, NALCN, HSPB1, PIEZO1, INTS10, DENND4B,
PRAME, PSMB6, PDLIM2, ELL3, FOXM1, TRAP1, PTPN6, RPL6, SMAD6, UCP2, BCCIP, TECPR1, WARS2, NSMF, LONRF1, SALL2, POLR2A, EML4, WDR91, TNIK, STMN3, BAZ2A, SMARCC2, RIN3, CINP,
ENTREP3, MSRB3, KHDRBS1, MIDN, DDX23, ALDH1A3, PPIL2, RFTN1, HMGA1, SPATA31H1, PGAM4, TIAM1, FASN, TMEM164, DENND5B, ZDHHC2, PTPRU, TSHZ1, CCHCR1, C1QBP, LYPD1, PEG10, UTP20, LRRC41, CHMP2A,
AKR1B1, ATP6V1E1, KLHL12, KLHL17, MBOAT1, ARLN, MTMR7, IGSF3, NIPSNAP2, LTBP1, CHML, RASA3, SLC19A1, GALNT11, AFF2, PAQR5, USP28, VPS41, PKP2, TMEM223, COXFA4, SEMA3C, GM2A, BRK1, C8orf58,
HNRNPK, NEO1, SNTB2, SOX11, EBF2, MBOAT2, ANKFY1, PABPC4, CDCA7L, CSDE1, TPGS2, ZNF503, PCNX1, ZNF462, MEOX1
